LJP005 A549 24H-dasatinib-0.12
Homo sapiens, Enrichr library LINCS L1000 Chem Pert

Set type: genes differentially expressed after treatment with a drug or compound
Resource: https://clue.io/

Up-regulated or higher (60):
- COLEC12 (collectin subfamily member 12)
- CP (ceruloplasmin)
- PRKAR2B (protein kinase cAMP-dependent type II regulatory subunit beta)
- CAST (calpastatin)
- ECHDC2 (enoyl-CoA hydratase domain containing 2)
- RBP4 (retinol binding protein 4)
- GALNT7 (polypeptide N-acetylgalactosaminyltransferase 7)
- P4HTM (prolyl 4-hydroxylase, transmembrane)
- AKR1C2 (aldo-keto reductase family 1 member C2)
- MLPH (melanophilin)
- SELENBP1 (selenium binding protein 1)
- KLF4 (KLF transcription factor 4)
- NTS (neurotensin)
- BEX3 (brain expressed X-linked 3)
- AQP3 (aquaporin 3 (Gill blood group))
- SLC1A1 (solute carrier family 1 member 1)
- ARHGAP6 (Rho GTPase activating protein 6)
- ABCA8 (ATP binding cassette subfamily A member 8)
- SIDT2 (SID1 transmembrane family member 2)
- AKR1C3 (aldo-keto reductase family 1 member C3)
- PTGS2 (prostaglandin-endoperoxide synthase 2)
- IRS2 (insulin receptor substrate 2)
- GPX3 (glutathione peroxidase 3)
- ALDH3A1 (aldehyde dehydrogenase 3 family member A1)
- TRPS1 (transcriptional repressor GATA binding 1)
- SLC4A4 (solute carrier family 4 member 4)
- ADH1B (alcohol dehydrogenase 1B (class I), beta polypeptide)
- PLA2G4A (phospholipase A2 group IVA)
- ANXA13 (annexin A13)
- CCDC92 (coiled-coil domain containing 92)
- CD36 (CD36 molecule (CD36 blood group))
- PLAAT3 (phospholipase A and acyltransferase 3)
- RHOV (ras homolog family member V)
- CLGN (calmegin)
- ERBB2 (erb-b2 receptor tyrosine kinase 2)
- DLK1 (delta like non-canonical Notch ligand 1)
- NRIP1 (nuclear receptor interacting protein 1)
- SPDEF (SAM pointed domain containing ETS transcription factor)
- CTSB (cathepsin B)
- SERPINI1 (serpin family I member 1)
- PLPP3 (phospholipid phosphatase 3)
- PROS1 (protein S)
- SFTPA2 (surfactant protein A2)
- TM4SF1 (transmembrane 4 L six family member 1)
- EPHX1 (epoxide hydrolase 1)
- PHYH (phytanoyl-CoA 2-hydroxylase)
- TCIM (transcriptional and immune response regulator)
- AGR2 (anterior gradient 2, protein disulphide isomerase family member)
- MMP7 (matrix metallopeptidase 7)
- MAL (mal, T cell differentiation protein (MAL blood group))
- PBX1 (PBX homeobox 1)
- NEBL (nebulette)
- HGD (homogentisate 1,2-dioxygenase)
- RAP1GAP (RAP1 GTPase activating protein)
- AKR1C1 (aldo-keto reductase family 1 member C1)
- TGFBR3 (transforming growth factor beta receptor 3)
- RARRES1 (retinoic acid receptor responder 1)
- POU2AF1 (POU class 2 homeobox associating factor 1)
- CFD (complement factor D)
- UGDH (UDP-glucose 6-dehydrogenase)

Down-regulated or lower (45):
ANXA3, AXL, CCL2, CCN1, CCN2, CD34, CDH2, CDH3, CHI3L1, COL3A1, COL4A1, COL4A2, CXCL8, EFEMP1, EPHB2, F2RL1, FERMT1, FKBP14, FOSL1, G0S2, GBP1, GPER1, INHBA, ITGA4, ITGA6,
LOXL2, MCL1, MECOM, MMP9, NOLC1, PLAT, POSTN, PRDX2, S100A2, S100A8, SATB1, SCG5, SERPINE1, SOCS2, SPARC, TGFA, TGFBI, TPM1, USP6NL, ZBTB18
